Set: CRCGN010_HEPG2_24H:M19
Species: Homo sapiens
Database: Harmonizome dataset Carcinogenome Chemical Perturbation Carcinogenicity Signatures
Description: iodoform 40.0 um perturbation at 24 h in HEPG2 (Carcinogenome)
Set type: small molecule perturbation
Association: gene-small molecule perturbation associations by differential expression of gene following small molecule perturbation
Measurement: gene expression by L1000 assay

Increased expression (27):
- MAP7 (microtubule associated protein 7)
- RPP38 (ribonuclease P/MRP subunit p38)
- NUDT9 (nudix hydrolase 9)
- GRWD1 (glutamate rich WD repeat containing 1)
- MNAT1 (MNAT1 component of CDK activating kinase)
- PPARG (peroxisome proliferator activated receptor gamma)
- BIRC2 (baculoviral IAP repeat containing 2)
- CASP2 (caspase 2)
- CRYZ (crystallin zeta)
- AMDHD2 (amidohydrolase domain containing 2)
- CHN1 (chimerin 1)
- NOTCH1 (notch receptor 1)
- GSTZ1 (glutathione S-transferase zeta 1)
- HLA-DMA (major histocompatibility complex, class II, DM alpha)
- PNKP (polynucleotide kinase 3'-phosphatase)
- LOC122526780 (uncharacterized LOC122526780)
- UBQLN2 (ubiquilin 2)
- P4HTM (prolyl 4-hydroxylase, transmembrane)
- GPER1 (G protein-coupled estrogen receptor 1)
- CIAO3 (cytosolic iron-sulfur assembly component 3)
- ABCC5 (ATP binding cassette subfamily C member 5)
- PEX11A (peroxisomal biogenesis factor 11 alpha)
- SNAP25 (synaptosome associated protein 25)
- STK10 (serine/threonine kinase 10)
- KLHL21 (kelch like family member 21)
- PRKCH (protein kinase C eta)
- TIAM1 (TIAM Rac1 associated GEF 1)

Decreased expression (30):
ZMIZ1, ZNF586, DDX3Y, GNAS, PTPRK, TARBP1, IARS2, POLR2I, TUBB6, SNX11, ITFG1, CDC20, PCNA, HERPUD1, TLCD3A, ABCF3, CAPNS1, C5, TBX2, CNTLN, HYOU1, NRIP1, ISOC1, FIS1, XPO7,
LIN37, TBCB, PEG10, HMGCS1, USP9Y
